Set: proadifen-3446
Species: Homo sapiens
Database: Harmonizome dataset CMAP Signatures of Differentially Expressed Genes for Small Molecules
Set type: small molecule perturbation
Association: gene-small molecule associations by differential expression of gene following small molecule perturbation
Measurement: gene expression by microarray

Increased expression (98):
CLN8 TCHH KLF9 KCNA6 INHBE ETAA1 FSTL3 EGR1 IKBKB USP24 TMEM80 STAB1 HMOX1 ACVR1B RIGI RNF2 TRA2A RGS10 IFIT1 BIRC3 SOAT1 MED18 KLHL24 ZHX3 NCR2
DCAF8 SAT1 CCNG2 TGFB2 PMAIP1 YIPF4 NFKBIL1 PENK SLC1A4 ZNF37BP NR4A1 JUNB TMT1A DUSP10 ZDHHC14 EPS8L2 SH2B1 MYL10 USP36 CALCOCO1 CNN1 PIGC EDNRB SPTAN1 HRK
ACADS STYK1 RAD54L2 PPIL2 MAP4 JUN NAV2 RAB40B ATP10D ONECUT1 CYP1A1 MOCS1 CLCF1 ABCA7 DLX2 BHLHE40 NUPR1 TNFAIP3 DGAT1 MAFF KDM4C GADD45A SPTBN1 CHAC1 GFI1
ATF3 COL7A1 VEGFA DDIT4 IL11 ZSCAN2 GSN MAP3K9 MARS1 DDIT3 SLC25A17 RNF19B OASL KDM7A FPGS ZNF492 SOX9 RIN2 SLC7A11 NOL12 MICOS10P1 ALPK1 ICAM1

Decreased expression (99):
ABCC6, ABLIM3, ACTL8, AGPAT3, AMDHD2, AP1B1, APOD, ARHGEF16, ARRB1, ATAD5, BCORL1, C1orf159, C1orf35, CASD1, CASZ1, CBR1, CBR4, CCDC85C, CDK20, CLCN2, CORT, CRELD1, CRLF1, CTDP1, CWF19L1,
CYP27B1, DNM1, DRC4, EML4, ENO2, EPHA2, ERMAP, FAM86C1P, FKBP5, GDAP2, GTF3C5, GUCY1B2, HLA-J, HSD17B1, HSPA2, IFIT5, IGFLR1, INCENP, IPO8, KCNK12, KIAA0894, LMNB2, MBIP, MFAP2, MOCS3,
MTHFS, NPIPB3, NRGN, NT5DC3, NTHL1, OLFML3, OSGEPL1, PARD6A, PDK1, PMM1, POLR2F, PROS1, PTCD2, QTRT1, RAB30, RAD54L, RFTN1, RNF170, S100A4, SAYSD1, SEMA4A, SERPINF1, SH2D4A, SIRT6, SLC22A14,
SLC35C1, SLC46A3, SOX12, SOX3, SPATA2L, SREK1IP1, STAG3, SYCP2, TAF4B, TBC1D17, TBC1D19, TNRC6B, TUBA3C, UAP1L1, UBE2L6, UBQLN4, USP27X, VCPIP1, VWA1, WARS2, XAB2, ZMYM1, ZNF408, ZNF747
